CPC019 PC3 6H-BRD-K48803730-10.0
Homo sapiens, Enrichr library LINCS L1000 Chem Pert

Set type: genes differentially expressed after treatment with a drug or compound
Resource: https://clue.io/

Up-regulated or higher (40):
- ABCA5 (ATP binding cassette subfamily A member 5)
- ABCA6 (ATP binding cassette subfamily A member 6)
- AOX1 (aldehyde oxidase 1)
- APOE (apolipoprotein E)
- ARHGAP28 (Rho GTPase activating protein 28)
- ARHGDIA (Rho GDP dissociation inhibitor alpha)
- ATF1 (activating transcription factor 1)
- ATP5PO (ATP synthase peripheral stalk subunit OSCP)
- CA4 (carbonic anhydrase 4)
- CACYBP (calcyclin binding protein)
- CCL5 (C-C motif chemokine ligand 5)
- CD1C (CD1c molecule)
- CD47 (CD47 molecule)
- CDV3 (CDV3 homolog)
- CRHR2 (corticotropin releasing hormone receptor 2)
- EHBP1 (EH domain binding protein 1)
- EHMT1 (euchromatic histone lysine methyltransferase 1)
- EIF1AX (eukaryotic translation initiation factor 1A X-linked)
- EIF3K (eukaryotic translation initiation factor 3 subunit K)
- FBXO11 (F-box protein 11)
- FLJ42627 (uncharacterized LOC645644)
- GJB5 (gap junction protein beta 5)
- HBB (hemoglobin subunit beta)
- HDAC6 (histone deacetylase 6)
- HNRNPH3 (heterogeneous nuclear ribonucleoprotein H3)
- IGFALS (insulin like growth factor binding protein acid labile subunit)
- IGHM (immunoglobulin heavy constant mu)
- KLRD1 (killer cell lectin like receptor D1)
- L1CAM (L1 cell adhesion molecule)
- LRPAP1 (LDL receptor related protein associated protein 1)
- NOTCH1 (notch receptor 1)
- NPHP4 (nephrocystin 4)
- NRSN2 (neurensin 2)
- NRTN (neurturin)
- OLFML2B (olfactomedin like 2B)
- OPRM1 (opioid receptor mu 1)
- PRPF18 (pre-mRNA processing factor 18)
- PTK2B (protein tyrosine kinase 2 beta)
- SLC27A3 (solute carrier family 27 member 3)
- TMT1A (thiol methyltransferase 1A)

Down-regulated or lower (13):
- ADCY1 (adenylate cyclase 1)
- ADISSP (adipose secreted signaling protein)
- ATP2B2 (ATPase plasma membrane Ca2+ transporting 2)
- ATP8B4 (ATPase phospholipid transporting 8B4 (putative))
- CD79B (CD79b molecule)
- CYLD (CYLD lysine 63 deubiquitinase)
- DLG3 (discs large MAGUK scaffold protein 3)
- HTR2C (5-hydroxytryptamine receptor 2C)
- HTR3A (5-hydroxytryptamine receptor 3A)
- KLHL21 (kelch like family member 21)
- PPIE (peptidylprolyl isomerase E)
- TERF2IP (TERF2 interacting protein)
- ZBTB3 (zinc finger and BTB domain containing 3)
